# REST KD MOUSE GSE28141 CREEDSID GENE 1331

Organism: Mus musculus
Source: Enrichr library TF Perturbations Followed by Expression
Set type: genes differentially expressed after knockdown, knockout, mutation or overexpression of the named gene
Resource: http://www.ncbi.nlm.nih.gov/geo/

Up-regulated or higher (300):
Abcb6, Abcc5, Abitram, Accsl, Actn2, Adcy2, Alg11, Alk, Ankrd49, Aoah, Ap3b2, Ap3d1, Appl1, Arg2, Arl16, Bag4, Bbof1, Bex2, Bicdl1, Brip1, Hpca, Caskin2, Cavin2, Ccdc159, Ccdc40,
Ccdc86, Ccl3, Cd2, Cd276, Cdk5r1, Celsr3, Cend1, Cep41, Cert1, Chga, Chrm3, Chrnb2, CKMT1A, Clgn, Cog8, Col6a1, Cplx1, Cpne2, Cpsf4l, Cpsf6, Cryl1, Ctnnal1, Cyp7b1, Dctd, Ddah1,
Ddx25, Dgat2, Dgcr8, Dhx37, Diablo, Diras1, Dnajb12, Dnm2, Dpp4, Dppa3, Drc4, Dusp6, Edn1, Eef1akmt1, Egr1, Ehd1, Eif2ak2, Elavl3, Emc8, Enox1, Eqtn, Esam, Espnl, Esrp1, Exoc3l,
Extl2, Fam167a, Fam222b, Fblim1, Fbll1, Fbxo15, Fgd2, Fgfbp1, Fkbp14, Fkbp6, Gabrb3, Gabrd, Galnt9, Ganc, Gas2l2, Gatc, Gbx2, Gdap1, Gdap1l1, Gemin4, Gfod2, Gid8, Gnptg, Gpatch2, Gprin1,
Gpx2, Grid2ip, Hdac1, Hdc, Hmces, Hormad2, Hsph1, Ift88, Igfbp3, Imp4, Ina, Ints5, Ipo13, Ireb2, Josd2, Kiz, Klf3, Krcc1, Krt12, Krt14, Lair1, Ldhc, Ldoc1, Leng9, Letmd1,
Lman2l, Loxl3, Lpar4, Lpar6, Lpxn, Lrif1, Lrrc15, Lrrc3, Lypla2, Manba, Maneal, Map10, Mapk8ip2, Mat2a, Mcoln3, Mib1, Micu1, Mlkl, Mmp24, Mnmip1, Mns1, Mon1b, Mrc1, Mrm3, Ms4a10,
Msc, MT2A, Nanos3, Nav1, Ncoa5, Nefh, Nfyc, Nkrf, Nlrp14, Noa1, Noc3l, Nr6a1, Nrip3, Nudt5, Nxpe4, Ogt, Onecut2, Otud7a, Otulin, Otx2, Ovca2, Pclo, Pcnx4, Pdcd10, Pdcl3,
Pdk1, Pdlim3, Pds5b, Pes1, Pik3r3, Pitpna, Pnma2, Poldip2, Polr1e, Polr1g, Pomt2, Ppm1d, Ppm1e, Ppp1r11, Ppp1r26, Preb, Prex2, Prkch, Prmt6, Prr9, Pter, Rab25, Rab34, Rab8a, Rad9b,
Ramp2, Ranbp17, Rasgef1c, Rassf5, Rbm15, Rbm4, Rbm43, Rbm45, Rell2, Rgs17, Rgs7, Ric3, Rims2, Riox2, Rit1, Rps6kl1, Rundc3a, Sass6, Scg3, Scg5, Scn3b, Sec63, Selenoi, Septin10, Serpinf1,
Sez6, Sgcb, Sh3bp5l, Shisa7, Sirt1, Slc10a3, Slc23a3, Slc24a4, Slc25a26, Slc35b4, Slc40a1, Slc46a1, Slit2, Smpd3, Smpdl3b, Snca, Sohlh1, Sox21, Spen, Sphk2, Spire2, Sppl2b, Spry4, Srd5a1, Srd5a3,
Srl, Srm, St6galnac2, Stard8, Stmn3, Stx1a, Syn1, Syp, Syt4, Tab3, Taf7l, Tasor2, Tbc1d25, Tcaf2, Tdrkh, Tenm4, Tfap2c, Tgfbrap1, Tmem125, Tmem130, Tmem185b, Tmem198, Tmem82, Tmem92, Tmprss13,
Tpcn2, Tprn, Trh, Trmt61a, TSPY26P, Ttc8, Ubfd1, Ublcp1, Ubr1, Ubtfl1, Uros, Usp16, Vgf, Vps53, Vstm2l, Wdr33, Wdr45, Wdr46, Xpo5, Zbtb22, Zfhx2, Zfp41, Zfp42, Zswim4, Zswim5

Down-regulated or lower (200):
Abcg4, Abhd14b, Acss1, Adamtsl4, Adcy5, Adss1, Aldoc, Apobec1, Arsa, Ascl2, Tat, Atp1b2, Bcat2, Bmf, C2, Camk2n1, Camkk1, Camkv, Cap2, Ccdc121, Ccdc33, Cdkn1c, Cisd1, Cldn2, Clic1,
Copz2, Cort, Cpt1c, Crabp2, Crb3, Cryab, Cspg5, Ctsb, Dcaf12l2, Dclk2, Ddit3, Ddit4, Dkk1, Dlgap1, Dll1, Dntt, Dop1b, Dpm3, Dpp7, Eci2, Efhd1, Emp3, Eps8l3, Ezh1, Fam162a,
Fam25a, Fgf4, Fgf8, Foxb2, Gadd45b, Gadd45g, Gask1b, Gata2, Gcm2, Gdf15, Gfra2, Gng13, Gstt2, H1f1, H2ac21, H2bc15, H2bc7, H2bc9, H3c1, H3c4, H3c6, H4c12, H4c4, Hif1a, Hook2,
Hrc, Hsd17b8, Hyal1, Id4, Idh2, Ier3, Ifi30, Ifna5, Igfbp4, Igsf9b, Il5ra, Inhbc, Irf8, Isg20, Islr2, Jarid2, Kcnh3, Kcnt1, Klk13, Kmo, Krt10, Krt8, Krtap19-1, Lag3, Lalba,
Lap3, Lat, Letm2, Lpl, Lrg1, Marf1, Mc4r, Mid1, Mmel1, Moap1, Msmo1, Ncapd2, Ndrg1, Neu1, Neurog3, Ninj1, Nmt2, Arc, Nr2c1, Ntn3, Nupr1, Nxph4, Osr1, P4ha1, Pcolce,
Phox2a, Pif1, Pik3ip1, Pitx1, Plpp4, Pltp, Pm20d2, Pmel, Pou3f1, Ppargc1b, Ppp1r1a, Prdm10, Prkra, Prnd, Prph, Ptgds, Ptms, Ptprn2, Qprt, Rab11fip4, Rab3a, Rab3il1, Rasl10a, Rfx7, Rgcc,
Rps6ka4, Rras, Rxfp2, S100a13, Scn4b, Scx, Selenbp1, Septin9, Serpinh1, Siglec1, Slc19a3, Slc22a4, Slc3a2, Slc43a3, Slco4a1, Snora65, Spag7, Spink2, Srrm1, St8sia2, St8sia6, Steap1, Sv2a, Syngr1, Syngr3,
Tagln3, Polk, Tfap2e, Tgds, Tgm1, Tgm2, Thap3, Tia1, Timp1, Timp2, Tle5, Tmem91, Tmie, Tnfrsf12a, Trappc8, Trhde, Trib2, Trpv3, Vamp5, Vat1, Vps37d, Wdr47, Ybx2, Zmynd10, Zxda

Study: GSE28141
